Organism: Homo sapiens
Source: Harmonizome dataset CM4AI KOLF21J CRISPRi Gene Perturbation Atlas
Set type: gene perturbation
Association: gene-gene perturbation associations by differential expression of gene A following perturbation of gene B
Measurement: gene expression by RNA-seq

Increased expression (312):
ARHGDIG, PLIN4, DHX58, NXPH3, MUC1, ZFP57, TSGA13, NDST4, MITF, SERPINE3, USF1, COLGALT2, TINCR, GJB1, PAX6, IKBKE, SERPINA11, TSSK6, GPR75, IPO13, IL4I1, ENPP4, CRTC2, TMEM225, ZC3H11A,
ARAP2, C1orf53, AKAP14, BNIPL, SLC26A7, SLC26A3, BMP8A, GABRA4, FCRL5, LRRC66, MUC20, CRYGS, SLC37A2, IL2RB, TAS2R19, RASSF5, TMC8, PLXNA4, MYL7, KCNU1, HARBI1, PRDM1, EMCN, PLK3, CPB2,
MYCT1, ZNF185, RFPL3, H2BC10, SLC5A11, ASMT, NRROS, TRPV2, TNFRSF9, PTGER2, C9orf153, LRRC10B, ARRDC5, RGPD3, ERAP2, KBTBD11, RPS21-DT, CFAP65, FAAH, OR10H1, PNLIPRP1, MYH3, DUSP8, FMO3, BATF3,
LPIN3, ZSCAN31, TMEM190, PPP2R2C, ARMC3, PARVG, SEPTIN4, LOC122539214, AGA-DT, C17orf114, H3C7, TMEM225B, CCDC196, GARIN6, H4C13, DEUP1, CHCT1, TERB1, PLPP7, CLBA1, CFAP210, TAMALIN, CSF1, SHC4, ARMC12,
AGT, TAF6L, TSGA10IP, TNFRSF14, NXPE1, ITK, PTPRB, PRB2, OAS3, IL15RA, PCDHA1, SLC35D3, ACOT6, KLF11, FAM78A, COL6A6, C7orf57, CLDN23, GJD2, SPDYA, CCDC121, CFAP45, TBX6, AWAT1, FLT3LG,
PDZK1IP1, GGACT, STYK1, ULBP3, CBLN3, HBA2, LHX3, CHST13, ARL11, SLC4A3, CSPG4, CLK4, GNG8, CMTM1, ABCB1, KCNC1, SPEF2, ZEB1, TTLL10, KMO, DAND5, TRHR, CARNS1, AOAH, SVOPL,
CDH17, NUTM2G, ABHD1, NRP1, NAP1L2, STRA6, SCARF1, PAG1, NRIP2, HDAC11, C6orf163, LYG1, GABRR3, PRSS3, PABPC4L, CCDC74B, HSPA1L, GOLGA6A, ZNF628, KLF4, MAN2A2, RGS11, PDCL2, IL17REL, TEKT3,
MYOD1, ACRV1, PLSCR2, BRDT, PCDHGA4, DRD4, DRD1, FIBIN, CAMK2A, PPEF1, ZBED6, ICAM1, CCDC175, LOXL4, NLRP1, SIAE, TTC24, DNAH1, GDPGP1, CLEC18B, WNT4, GOLGA8R, ZNF619, SLIT1, CHST2,
DHRS2, SPDEF, TSC2, RBP5, CCR10, ITGAM, PLCE1, PITX3, PRG2, WNK4, OPN1SW, INPP5D, SLC28A1, ZNF653, SEL1L2, PIK3R6, NMBR, NYX, SULT1C2, HMGB4, SLC5A5, CYP7B1, TSPAN16, PPP1R36, DNAJB7,
DENND2D, SHANK3, RGPD5, PCSK2, KCNH4, IL24, SLC35F4, CDH26, ESCO2, ZNF621, ZNF532, BCL2L14, ZDHHC4, CA12, DGKK, ZNF682, CNFN, TSPAN11, GORASP1, WFS1, ZNF513, SCN4A, VAPB, FBXO10, TRHDE,
FAM53A, DZANK1, SLC25A17, NFE2L3, RLF, UBR4, KCNE3, BIRC6, NKD1, NR2E3, SLC8A3, MEGF8, DYNC1I2, DPH5, WDR89, MDM2, CAPN5, SEMA3E, ANKRD12, DDX1, NFAT5, ZC3H7B, INKA1, H4C4, H4C1,
MMP14, CADM4, PPM1M, DRC7, DLL1, SMAP2, GRHL3, SFN, WBP11, COA1, CEP135, GOLGA7, PIGB, ALDH3A2, BTG1, GLCCI1, PPARGC1A, LRMDA, HENMT1, ZWILCH, RTTN, GABRG3, GPRIN3, CRB2, SHISAL1,
TMEM198, C7orf78, MRPS30, METRN, GPR137C, RRM2B, NEK3, MROH1, ZNF655, H4C3, KRCC1, MCF2

Decreased expression (165):
NOMO2, CATSPERG, ZFPL1, FAM131A, BBOX1, PJA1, LRRTM3, RGS3, POMT2, BMAL1, ZBTB26, S100A16, CNTROB, SCN9A, LRP2, HEATR4, BTLA, PDLIM3, USP27X, STX19, RUNDC3B, MMACHC, NEK10, ARHGEF28, TUBG1,
NPIPA7, NR4A1, DGKA, CRYL1, NPR2, CEBPD, SSPN, PRLR, COLEC11, QRICH2, GTF2IRD2, DUSP7, SEMA4A, GRAMD1C, LRRC75B, SCAND3, SPDYE21, TMT1B, B4GAT1-DT, KRABD3, DECR2, IGSF22, CILP2, KLK1, CPNE9,
ZNF175, SPSB1, FAM124B, GLYCTK, CALCR, MOB3A, RASD2, SLC38A12, H6PD, RPGRIP1, CASS4, GDPD5, PRKG2, KEL, SULT2B1, ZC3H10, NR1D1, HS3ST1, SEC14L4, TRAM1L1, PLEKHF1, ZBTB7B, ZNF57, ENKD1, LAMB2,
GOLGA8H, HPD, MAGEL2, P2RY14, TROAP, SUMO2, NRG1, EXOC7, QTMAN, CUL1, CDKN3, F8A1, HSD17B7, TMEM47, NIFK, ZNF501, BET1L, NCDN, PDGFB, TBXAS1, SLC68A1, PEX16, ZFP2, CD2AP, GNB2,
MCMBP, DVL1, PLXDC2, SAMD13, CASP9, PLEKHA6, ANKMY2, ZNF516, GATAD2B, ARHGEF19, NEK11, PCID2, KCNN1, JRK, POU2F2, NEFL, C11orf65, ZNF182, BAIAP2, HNF4G, ENO4, UBE2Z, HACD3, PEG10, CKAP2,
TDRKH, THSD4, GLO1, RCC1, DTD1, LYPD6B, ADCY1, EIF3I, FAM76A, E2F1, RPSA2, DCAF11, NSD2, MIER2, NCLN, GID8, ARHGEF5, CYB5D2, USO1, GDF11, ACTR5, ALG1, DHX57, GET3, GNB5,
POLR2C, RALA, OGFOD1, MICOS13, AGGF1, BSG, UCHL3, GLE1, IFT43, TMEM132A, ZCCHC4, SLC25A39, DCC, SSBP1, HCFC1R1

Gene list: NSA2
NSA2 ribosome biogenesis homolog (S. cerevisiae). This gene encodes a nucleolar protein involved in cell cycle regulation and proliferation. This gene was identified based on sequence similarity to a highly conserved Saccharomyces cerevisiae gene encoding a pre-ribosomal protein, which is involved in large ribosomal subunit biogenesis. The encoded protein is found at elevated levels in diabetic nephropathy. Alternative splicing results in multiple transcript variants. Several related pseudogenes have been identified. [provided by RefSeq, Nov 2012] (NCBI Entrez Gene Database, 10412)
